Organism: Mus musculus
Source: Enrichr library Aging Perturbations from GEO
Set type: genes differentially expressed between older and younger samples
Resource: http://www.ncbi.nlm.nih.gov/geo/

Up-regulated or higher (442):
Actr2 Tcl1b3 Slc24a3 Rpl32 Mt2 Nap1l2 Dennd5a Mtpn Rtl8c Gm19439 Atp5mc3 Ube2d2a Ly6c1 Bhlhe40 Ubl3 Hexb Snx2 Naca Ppp1r3c Glul Ap4s1 Map2k1 Etv1 Ndrg2 Clu
Chchd2 Caln1 Tusc3 Pkp4 Mettl9 Dnaja1 Tspyl1 Vapa Snap91 Ghitm Arpc1a Iqschfp Hspd1 Tspan3 Hnrnpk Rps15a Rtn3 Tpi1 Mpc1 Oxct1 Gnai1 Psmd6 Abhd3 Gdi2 Ndufs2
Ssr3 Foxg1 Mal Fh1 Atp6v1a Cstf2t Grm5 Nars1 Wdr82 Cycs 2610002J23Rik Actn4 Osbpl1a Akirin1 Mdh2 Calm1 Map2 Eif1 Rps24 Trim2 Klf9 Hnrnpa3 Frrs1l Hsbp1 Ubc
Tmx2 Amd1 Psap Laptm4a Rab3a U2af1 Gm12191 Tomm20 Pgam1 Rpl11 3000002C10Rik Egr1 Kctd12 Prdx5 Oaz1 Gm19579 Tuba1a Degs1 Uqcrh Trf Klhl2 Cox5a Glyr1 Arl6ip5 Wdr7
Gm13363 Scp2 Ndrg3 Ppp2ca Rab10 Skp1 Pls3 Gjb6 Atp5pb Hnrnph2 Dner Ndufb6 Atp6v0d1 Apod Map1lc3b Hsp90aa1 Gucy1b1 Cyrib Efr3a Dmxl2 Rpl8 Rps4x Rpl6 Septin4 Rhoa
Gm10269 Fbxl16 Fkbp1a Slc4a10 Gpx4 Eef1b2 Rps20 Atp6v1g1 Celf5 Cyc1 Dstn Atp1a2 Elmod1 Xbp1 Ube2e3 Klhdc2 Sowaha H3f5 Prkar1a Pgk1 Rpl12 Rtn1 Lhx2 Ndfip1 GM19558
Nme1 Hbb-b1 Vdac2 Ly6a Mat2b Crym Ca2 Tkt Snx17 Dek Pgrmc1 Atp6v1c1 Arl2bp Arl1 Atp5f1b Sez6l2 Selenop Atp5pd Cdc50a Gabrb1 Vim Smim13 Synpr Cdc42 Syt4
Serpine2 Nfkbia Serpini1 Scg5 Eif3i Scamp1 Ppp1ca Septin7 Vxn H3f3b Lrrc58 H3f3a Rplp0 Dnajb9 Atp5f1d Atp6v1d Hsp90b1 Tubb2b Ckb Golga7 Tafa2 Il33 S100b Glrb Rnf227
Uqcrfs1 Pura Rbbp7 Amph Scd2 Ndufa8 Apba2 Rab6a Mat2a Cct6a Vdac3 Gm11847 Necab2 Rab2a Rpl17-ps9 Mal2 Unc80 Adcy1 Eef1g Atp6ap2 Eif4a1 Fus Zbtb18 Sdhb Brinp1
Sgk1 Sub1 Gabra1 Dynll2 Glud1 Slc2a1 Rpl14-ps1 Morf4l2 Nap1l5 Homer1 Canx Necap1 Camk2b Ank Ik Ndufb5 Got1 Selenok Nrsn1 Nefl Dbp Scg2 Mdh1 Gstp1 Ldhb
Fam107a Stmn1 Laptm4b Trim32 Prxl2a Tubb2a Ptp4a2 Sparcl1 Nr1d2 Atp6v0e2 Eif4a2 Gad1 Paics Akr1a1 Cldn11 Nptn Idh3a Cadm1 Pink1 Eif4g2 Ptges3 Atl1 Hba-a2 Cacnb4 Prmt1
Grsf1 Prkaca Gm8203 Cd47 Amfr Scoc Eif2s3x Mtmr6 Park7 Taf9-ps Rps6-ps2 C4b Tcf4 Gdi1 Fam217b Enpp2 Cct2 Plpp3 Qdpr Rraga C1ql3 AW046287 Pcdh8 Gabarapl1 Arl8b
Isca1 Gm5643 Myl12b 2900097C17RIK Ptgds Ftl2-ps Rps8 Rpl7 Tspyl4 Pdpk1 Smim48 Serinc3 Rcn2 Dynlt3 Rpl22l1 Ube2e1 Itm2b Pdia3 Rnaset2b Ywhae Ly6h Atp5po Cd81 Ran Slc25a4
Rab5a Ptn Scarb2 Dhx15 Tceal9 Dzank1 Rab11a Trappc8 Rps13 Aldh6a1 Capza2 Zcchc18 Aco2 Akirin2 Csde1 Manf Bex1 Serbp1 Arxes2 Tceal3 Morf4l1 Atp6v1b2 Nudt19 Tprg1l Cadm4
Magee1 Atp5mk Tmsb10 Ahcyl1 Olfm1 Mpnd Ddit4 P4htm Rtn4 Mapre2 Hspa5 Psmb6 Pcdh9 Ywhab Atp1b3 Zic1 Chchd10 Macroh2a1 GM3601 Chmp4b Csrp1 Eif5a Sh3bgrl Maged1 Plp1
Rheb Ppp1cb LOC100503721 Gpm6b Fam171b Hmgn2-ps1 Ncdn Vsnl1 Ctss Rpl13a Smim15 Gja1 Klc1 Nfix Bex2 Vps35 Ccn3 Oip5os1 Ubqln2 Serinc1 Spop Napb Atp6v0c Tsc22d3 GM19420
Psmb4 Stmn4 Ivns1abp Dazap2 Fkbp3 Tsc22d1 Polr2g Mfge8 C78339 Wnk1 Ttc3 H2bc4 Bnip3l Rps12 Cltc Gm14419 Prpf19 Prdx1 Gnai2 Ptma Cacybp Uqcrc2 Lrp11 Erh Mff
Vti1b Sumo2 Syt11 Cdipt Itfg1 Ywhaq Tmem50a Pcbp1 Srp14 Celf4 Trappc2 Id4 Cnr1 Fbxw7 B2m Igip Prdx2

Down-regulated or lower (158):
Mlf2, Camta2, Eef1a1, Kif1a, Ndrg4, Rplp2, Mt3, Gm3579, Ndufv3, 9130022E09, Gh, Ctxn1, Nnat, Nckap1, Atp1b2, Pfkl, 2700079J08Rik, Sptan1, Erdr1x, Septin5, Slc17a7, Rogdi, Uba52, Sptbn2, Rps26,
Psmc5, Calr, Cox4i1, Malat1, Rpl17-ps10, Gm6788, Rpl23, 8030445P17Rik, Cox5b, Snhg8, Gm10335, Gm10268, Syp, Gng10, Ddn, Gm4076, Atp6v0a1, Nudt3, Rps29, Stxbp1, Tuba1b, Psmb7, Rpl28, Srsf5, Gng3,
Rps14, Selenow, Ak5, Ywhaz, Rps3a1, Dynll1, Wdr83os, Cst3, Rps11, Rpl23a, Rps21, Mink1, Nrn1, Clstn1, Miat, Camk2a, Prkcg, Nrgn, Tecr, B230214O09Rik, Gm5805, Rpl41, Daam1, Actb, Septin3,
Rpl39-ps1, Adgrb2, Rps18-ps6, Rpl27a, Actg1, Drap1, Basp1, Gapdh, Cox6b1, Hpca, Cfl1, Fam81a, Rpl26, Gnb2, Rpl37a, Camk2n1, Plekhb1, Tspan7, Rbfox1, Nbea, Arhgdia, 9630010G10Rik, Spock2, Tubb4a, Ptms,
Tpt1, Ubb-ps, Rps17, Wasf1, Aplp1, Rpl3, Pebp1, BC094435, Fth1, Plppr2, Nell2, Snrpn, Ppia, Aldoa, Rhob, Kifc2, Ptk2b, Dnm1, Tma7, Rps6-ps4, Rps16-ps2, Eef1a2, Enc1, Gria1, Uqcrb,
Cox6a1, Atp1a3, Gm16374, Mapre3, Meg3, Pnma8b, Rpl9, Rpl4, Fam131a, Mast3, Syt1, Shank3, Prkce, Snhg11, Apoe, Tle5, Ndufa13, Phyhip, Tmsb4x, Ppp2r1a, Rps23, Rpl31-ps12, Rplp1, Rpl38, Smarcc2,
Rps27rt, Eno2, Cnih2, Hspa8, Spin1, Pkm, Tmcc2, Gpi1

Gene set: Mouse hippocampus 9 months vs 20 months GSE48911 aging:385
Study: GSE48911
